PIGT
Homo sapiens, Harmonizome dataset CM4AI KOLF21J CRISPRi Gene Perturbation Atlas

phosphatidylinositol glycan anchor biosynthesis, class T. This gene encodes a protein that is involved in glycosylphosphatidylinositol (GPI)-anchor biosynthesis. The GPI-anchor is a glycolipid found on many blood cells and serves to anchor proteins to the cell surface. This protein is an essential component of the multisubunit enzyme, GPI transamidase. GPI transamidase mediates GPI anchoring in the endoplasmic reticulum, by catalyzing the transfer of fully assembled GPI units to proteins. Alternatively spliced transcript variants encoding multiple isoforms have been observed for this gene. [provided by RefSeq, May 2012] (NCBI Entrez Gene Database, 51604)

Set type: gene perturbation
Association: gene-gene perturbation associations by differential expression of gene A following perturbation of gene B
Measurement: gene expression by RNA-seq

Increased expression (204):
SIX6, PRICKLE4, PGAM4, MGAM2, GLUD2, FOXA2, ATXN1, LRRC14B, GSTM5, KCNJ8, SPAM1, IGFL3, FAM187B, FAM90A26, AGTR1, ZCCHC3, MPST, SLC6A4, ZNF503, SCGN, SLC26A4, KCNJ9, EPHX4, DMRTC1B, CCDC42,
F9, ANKK1, TREML1, TREML2, CNOT6L, ATOH8, NMB, CLEC14A, KCNE1, SMIM5, ZNF718, GRIA2, SSTR5, GPR26, LMBR1, SPRR1B, OTUD6A, ADAMTSL2, TPSD1, GRP, GPR75, COXFA4L2, RSPH4A, APOBEC3A, WDR64,
PAPOLB, CYLC1, CDKL3, UGT2A1, ASIC3, LRRC70, PLCZ1, FMO4, CIMIP2B, SMIM45, MAJIN, ODAPH, RTL5, TBXT, HDGFL3, GBP6, PNLIPRP2, OOSP1, SAA1, GJD2, SPSB2, PVRIG, CPNE9, KLHL35, FABP9,
SWT1, PLVAP, LOX, MBNL1, PTPRQ, SCN10A, PIWIL1, KCNT1, SLC9A3, GPATCH1, ZNF575, DMBX1, TMCO1, LDHAL6B, CD79A, CFHR3, ENDOU, SNX31, C2CD4B, PCDHGA3, SHISA8, ISL1, HELT, CYP26B1, FBXO40,
APOC1, CPA2, HNRNPF, APLNR, OR56A3, OTC, PCP2, LCN2, F2RL3, SERINC4, KDM8, OR56A4, PRPH, SAMD5, AKR7A3, PSG8, TRPT1, GPR149, SERPINB7, ZNF831, BTG4, SLC36A2, NCR3, PGR, NOBOX,
ZC3H11D, PRR35, ITGAM, SCNN1D, GRIA4, B4GALNT2, SYNGR4, DAW1, PTPMT1, NGB, PITX2, ALOX15B, GPBAR1, COL22A1, APOA1, AZGP1, LRRC38, PTPN7, NNMT, TGM1, ANXA1, SSX1, STEAP4, ARSH, SMCO3,
DBH, FCGR3B, KIF4B, PLA2G4E, FOSB, CUZD1, DNAAF5, TBPL2, PADI6, LALBA, DISP1, CHRNB3, TRAPPC14, CDK19, CSNK2A1, ACADVL, CENPK, ESYT2, RGS22, COPS5, JCAD, TMEM65, NF2, KLF8, RNF31,
MRPL35, GLIS3, MFAP3, FAAP100, SYPL1, RHOQ, CYTL1, NHERF2, GANC, CIBAR1, GFM2, PPP1R12B, SYCE2, MED6, CKLF, IL3RA, MEGF10-DT, INSR, CDC40, TMEM11, SEPTIN11, NAA16, PLD6, THEMIS2, PIP5K1A,
SLITRK4, MRPS34, GPCPD1, ADAMTS6

Decreased expression (94):
LTAP1 MAP3K3 PFKFB1 PPP6R1 CDYL2 CDCP2 PIK3R1 CACNA2D4 CD86 VENTX HDIP1 SEMA6D ZC3H11C MRM2 TKFC MTF1 CALCA ZNF597 PIGT CDH4 SULT1C4 BDH1 MRPL15 ZNF660-ZNF197 TCAP
GADD45B CDH15 STAB2 TMEM214 ATG10 BRD3OS NUS1 CCNE1 ARID5A MADCAM1 ZFAND3 MRPS25 KAT8 NOTCH2 PBX2 GRM3 RSPRY1 NDST2 YJU2B ROBO4 TEAD3 CELF6 CHRND ABCC9 ACSS1
TTLL13 ROPN1L ARHGAP40 PROZ KCND3 OSTN AP3B2 NPIPB9 AMBP EDRF1 CXCL1 C1orf146 ZNF396 SHISA3 TMEM215 PADI4 AMIGO1 AKIRIN2 ASAH2 CHAD FIBIN PPP1R14C ZNF804A TCEAL7 SLC44A4
LGR5 CLCNKA IL1A SNAI2 CTDSPL NNT LOXHD1 TCF7 APPL1 ZNF460 PFKM NPC1 PCBP4 XXYLT1 ZNF404 MEIOB PTCH2 GPAT4 ANAPC2
